Prostate Pc3E Gs689 Li GSE112037 1
Homo sapiens, Enrichr library RNAseq Automatic GEO Signatures Human

Study: GSE112037
Set type: genes differentially expressed between conditions of a GEO RNA-seq study

Up-regulated or higher (250):
ACOXL, ADAM8, ADD2, AFG3L1P, AIF1L, AK4, AKAP10, ALDH3B2, ALKBH5, ALPG, ALPP, ANO9, AP1M2, ARHGAP8, ARHGDIB, ARHGEF10L, ARHGEF16, ARRDC4, ATP10A, ATP2C2, ATPAF2, B3GNT3, BHLHA15, BMP4, BSPRY,
C1orf116, C1orf210, C6orf132, CALB1, CAMK2N1, CAMSAP3, CBLC, CBX2, CDC42BPG, CDC50B, CDH1, CDH3, CDS1, CGN, CHRDL1, CIMIP2C, CLDN7, CNNM1, COBL, COL4A4, COX10, CRABP2, CRB3, CRCT1, CRYBG2,
CSGALNACT1, CST6, CTDSPL, CWH43, CXCL16, CYFIP2, CYP1B1, CYP24A1, DAPP1, DBNDD1, DENND2D, DHRS7B, DMBX1, DRG2, DTX4, EFEMP1, ELAC2, ELOVL7, EPCAM, EPN2, EPN3, EPPK1, EPS8L2, ESRP1, ESRP2,
EVPLL, FA2H, FAM174B, FER1L4, FES, FGD3, FGFR4, FLII, FOLH1, FOLH1B, GABRB3, GALNT12, GALNT3, GATA3, GJB2, GJB3, GJB5, GPR160, GRHL2, HNF1B, HOOK1, HS3ST3A1, HSD11B2, IGFBP2, IGSF3,
IGSF9, IL17D, IL1RN, ILDR1, INAVA, IQANK1, IRF6, JAG2, JUNB, KAZN, KCNQ4, KDF1, KLHL29, KLHL36, KLK6, KRT18, KRT8, LAD1, LARGE2, LCN2, LCP1, LITAF, LLGL1, LLGL2, LMX1B,
LRRC75A, LSR, LY6D, LY6E, MAL, MAP2K3, MAP2K4, MAP3K15, MAPK13, MAPK15, MARVELD3, MDFI, MED9, METRNL, MGAT4A, MIEF2, MISP, MPZL2, MROH6, MRPL57, MUC16, MYH14, MYO5B, NCCRP1, NETO1,
NKD2, NOTCH3, NPNT, NXN, OR7E62P, OR7E91P, OVOL1, OVOL2, PAQR5, PATJ, PDE1C, PIGL, PIM3, PKP3, PLA2G4F, PPP1R14C, PROM2, PRPSAP2, PRR5, PRR5-ARHGAP8, PRRG2, PRRG4, PRSS16, PRTG, PSPC1,
PTAFR, PTGFRN, PTK2B, RAB17, RBBP8NL, RBM47, RCL1, RNASET2, RNF223, RP11-1223D19.6, RP11-434D2.11, RTN4RL1, S100A14, SACK1A, SACK1F, SACK1H, SDHAF3, SEMA4A, SERINC2, SH2D3A, SHANK2, SHMT1, SLC12A8, SLC15A1, SLC27A2,
SLC37A1, SLC44A2, SLC44A3, SLC6A11, SLC6A8, SLC9A2, SLCO5A1, SLFN11, SMPDL3B, SOWAHB, SPECC1, SPINT1, SRPX2, ST14, STAP2, SULT2B1, SYK, SYT7, TACSTD2, TBC1D30, TC2N, TINAGL1, TINCR, TMC6, TMC8,
TMEM11, TMEM40, TMEM52, TNNI1, TNS4, TP53I11, TRAF4, TRIM16, TRIM16L, TRIM31, TTC22, TUB, UPK2, URAHP, USP10, USP43, VDR, VEGFC, VWA1, WNK2, WNT10A, ZBED2, ZNF165, ZNF286A, ZSWIM7

Down-regulated or lower (250):
ABCA13, ABCA8, AC023908.1, AC084219.2, ACHE, ADAM23, ADAMTS9, AFF2, AGAP12P, AHRR, AK5, AKR1C6P, ANGPT2, ANK1, ANXA5, ANXA6, AP000769.1, ARHGAP23, ARL10, ARPP21, ARSK, ATP2B4, BCL11B, BMERB1, CAND2,
CCDC141, CCDC69, CD59, CD99L2, CHST2, CHSY3, CLGN, CNTN5, CNTNAP1, COL1A1, COL5A1, COL6A1, COL6A2, CPEB1, CRACD, CSMD2, CSPG4, CSPG4P5, CST1, CT83, CTD-2245F17.3, CTSB, CTTNBP2, CYBRD1, DCAF12L2,
DCHS2, DENND2A, DGKG, DHH, DPYSL3, EDIL3, EHD2, EMB, ENG, EPB41L3, EPHA3, EPHA7, EYA1, FAM43A, FBH1, FBN1, FBXL7, FERMT2, FEZ2, FLI1, FOXA2, GABBR2, GABRA3, GABRG2, GABRG3,
GABRQ, GALC, GBP7, GBX2, GDI2, GLIS1, GLUD2, GNG2, GPR4, GRIP2, HAPLN1, HCLS1, HEY1, IFI16, IGF1R, IGF2BP1, IGFBP4, ITGA1, ITGB3, JCAD, KCND2, KCNK10, KDR, KIF17, KLHL4,
LANCL3, LETM2, LHFPL6, LHX1, LIX1L, LMO7, LONRF2, LRCH2, LRFN5, LY75-CD302, LY96, MAGEA6, MAGED4B, MAP1A, MAP1B, MARK1, MCTP1, MDGA2, MED10, MIMS2, MMP14, MN1, MOCS2, MRAS, MXRA7,
NACAD, NAP1L3, NCAM1, NDNF, NET1, NEUROG2, NGEF, NHERF2, NHSL2, NLGN1, NOL4L, NOVA1, NPFFR2, NPR2, NPTX1, NPY1R, NR3C2, NRG2, NTNG1, NTSR1, NUDT11, OSBPL6, PAK3, PCDHB10, PCDHB12,
PCDHB14, PCDHB2, PCDHB8, PCDHGB2, PCDHGB5, PCDHGC5, PDE3A, PDGFRA, PHEX, PIGN, PITPNC1, PITRM1, PLAG1, PLCD4, PLD5, PLEKHG4B, POU2F2, POU3F2, PPP1R18, PPP4R4, PRKD1, PROX1, PRR16, PTGER2, PTPN21,
PURG, RBP4, RELN, RGS4, RIN3, RNF144A, RNF150, RNF152, ROBO4, RP1-161N10.1, RP11-1319K7.1, RP11-195E2.2, RP11-73M18.2, RP11-989E6.13, RSPO3, RTL1, RTL5, RUBCNL, RUNX3, SCUBE3, SDK1, SEMA6D, SERPINB8, SERPIND1, SERPINE1,
SERPINI1, SESN3, SH3BGRL3, SHANK1, SIDT1, SIGLEC15, SLC44A5, SLC4A8, SOBP, SSTR5, ST13P13, SYNJ2, SYT11, TAGLN3, TENM1, TENM3, TEX15, TGFB1I1, TGFB3, TH, THBS2, TIE1, TMED7-TICAM2, TMEM171, TMEM200C,
TMLHE, TNFAIP6, TNFRSF9, TNS1, TSPYL3, TUBA1A, TWIST2, UBE2QL1, VAMP3, VIM, WIPF1, ZEB1, ZFP82, ZFPM2, ZNF320, ZNF347, ZNF415, ZNF439, ZNF486, ZNF528, ZNF626, ZNF665, ZNF677, ZNF711, ZSCAN18
